Set: SATB1 KO MOUSE GSE17490 CREEDSID GENE 2215
Species: Mus musculus
Database: Enrichr library TF Perturbations Followed by Expression
Study: GSE17490
Set type: genes differentially expressed after knockdown, knockout, mutation or overexpression of the named gene
Resource: http://www.ncbi.nlm.nih.gov/geo/

Up-regulated or higher (285):
A2m, Aard, Abcb6, Acacb, Acp6, Acrbp, Acsf2, Adam10, Adap1, Adipor2, Ak4, Alpk3, Ampd3, Anp32a, Apoa2, Appl2, Aqp3, Arl14epl, Arpc5, Atf7ip, Atp1b1, Atp2b4, Atp6v1e1, Atp8a1, Atp8b2,
B4galt5, Bcas3, Bcl2l13, Bcl2l14, Bmp4, Borcs5, Bpnt1, Brwd1, C12ORF57, Camk1d, Cavin2, Ccdc77, Cd44, Cd9, Cdca3, Cdkl3, Cdkn1b, Cdo1, Cecr2, Ckb, Clstn3, Cndp2, Cnpy1, Cops7a, Coro2b,
Cox5a, Cpt1a, Crabp1, Crebl2, Crtac1, Ctnnal1, Cyp2s1, Dcn, Ddc, Ddx47, Dera, Dhrs7, Dmtn, Dnajc6, Dnph1, Dock1, Dock4, Dppa3, Dpysl3, Dsg2, Dstyk, Dusp16, Efhb, Elmo2, Elovl6,
Emg1, Emp1, Entrep1, Eomes, Epas1, Epha4, Eps8, Eras, Erbb3, Erc1, Ercc4, Esrrb, Etv6, F2r, Fabp3, Fam117b, FAM183BP, Fam81a, Fbxl14, Fgf7, Fhl1, Fkbp4, Fmn2, Gabarapl1, Galnt11,
Gfpt2, Gjb3, Glo1, Gnpnat1, Gpat3, Gpc3, Gpr19, Gprc5a, Grhl3, Gsta4, Gsto1, H2aj, Hdhd5, Higd1a, Hip1, Hivep1, Hmces, Hmgn3, Htra1, Hykk, Idh2, Igf2bp2, Igfbp2, Il17ra, Impa2,
Ing4, Itfg2, Itga1, Itga9, Itpka, Kat2b, Kdm5a, Mpp1, Kif23, Kif3a, Kit, Klf4, Klf5, Krtdap, Lama1, Lbh, Lclat1, Lmo7, Lpar1, Lpcat3, Lrp6, Lrrc34, Ly6g6e, Mab21l3, Magohb,
Manea, Map7, Mboat2, Mcee, Mep1b, Mical3, Mindy3, Mir27b, Mlf2, Mmd, Mme, Mok, Mov10, Mpzl2, Mrpl51, Mtm1, Mtmr12, Mtr, Mylpf, Myo10, Naaa, Nanog, Ncapd2, Ndrg2, Ndufa9,
Necap1, Nfatc2ip, Nfib, Nid1, Ninj1, Nop2, Nr0b1, Nr5a2, Nt5dc3, Nup62cl, Osbpl10, Parp11, Pccb, Pcolce2, Pdgfa, Pdgfra, Pex13, Pex5, Pgap6, Pgm1, Phb2, Phc1, Pla2g7, Plac8, Plbd1,
Plpp1, Pof1b, Postn, Ppp1r9b, Ppp2r2c, Prdm14, Prelid2, Prmt8, Ptpn6, Pttg1, Pvr, Pygb, Rab27a, Rad51ap1, Rad52, Ranbp17, Rb1, Rbm47, Rcn1, Rcor2, Rel, Rhno1, Rimklb, Rmnd5b, Rnf128,
RNU7-1, Sar1b, Scmh1, Sec14l1, Sec24a, Septin1, Sgpp1, Sik1, Skp1, Slc12a7, Slc17a9, Slc25a20, Slc29a1, Slc2a3, Slc40a1, Slc5a3, Slco5a1, Slit2, Smad7, Smim14, Snapc1, Sod2, Sorl1, Sox21, Sparc,
Strap, Swt1, Synj2, Tbx3, Tek, Tfcp2l1, Tfpi, Thbd, Thbs2, Thy1, Tle5, Tmem50b, Lcp1, Tpi1, Tspan9, Ttyh2, Tulp3, Ube2b, Ucp2, Ulk1, Upp1, Uqcr11, Uqcrq, Usp49, Usp5,
Vdac1, Vegfa, Wbp11, Wdr45, Wnk1, Xtbd1, Ybx3, Zc3hav1, Zfp318, Zfp57

Down-regulated or lower (207):
Aars1 Adgrf5 Adgrl2 Aff3 Agtpbp1 Aim2 Amn1 Amotl2 Arhgef6 Arl2bp Arv1 Ash2l Atf3 Atp10d Atp6v1b2 Bicd1 Brd7 Brf2 Bst2 Btg2 C2cd5 Caprin2 Casp3 Ccdc91 Cdc16
Cdh1 Cdkn1c Cdyl2 Cep44 Cfdp1 Champ1 Chd9 Ciao2b Cited2 Cmas Cnn1 Cog4 Csnk2a2 Cth Cyld Dcaf15 Ddx19b Ddx39a Ddx3y Dennd5b Dhps Dhx38 Dnmt3a Edc4 Efnb2
Ell Elmod2 Ergic2 Eri1 Etfrf1 Etnk1 Fat1 Fgfr1op2 Fnta Gab1 Galnt6 Gan Gap43 Gata2 Gbp2 Get3 Gng3 Gnpat Golt1b Got1l1 Gpr50 Gtf2e2 H19 H2ac1 H2bc1
Has2 Herpud1 Hmgb2 Hmgn5 Hnrnpd Hook3 Hpgd Ifi30 Igf2 Igfbp3 Ints13 Ipo8 Irgm1 Jund Kars1 Kat6a Kcnk6 Kdm5d Klf6 Klf7 Klhdc4 Kras Krt18 Krt19 Krt7
Krt8 Ldoc1 Lefty1 Lsm4 Lsm6 Pcm1 Mbnl3 Med21 Micu3 Mir17hg Mir675 Mmp13 Mrps35 Myb Myrf Nacc1 Nae1 Nav2 Nefh Nek1 Nes Nip7 Nnt Nob1 NR1I4
Nrk Nt5e Nup93 Odf2l Orc6 Otud4 Otx2 Pcid2 Pde1b Pdgfc Peg10 Peg3 Penk Phlda2 Pkp2 Plac1 Plaur Plcg2 Plekha5 Plet1 Ppp2cb Prickle1 Prph Prss8 Prtg
Pus7l Rab11fip1 Rbm34 Rbmxl1 Rhou Ripply1 Rlim Rnf170 RPS4XP3 Sash3 Satb1 Scoc Sema6a Sgce Sh3rf1 Shcbp1 Sinhcaf Dda1 Slc19a3 Slc27a2 Slc5a5 Slc7a5 Slc7a7 Smagp Smarca1
Sox4 Spta1 Tango6 Tbc1d9 Tex15 Tgm2 Timm44 Tm7sf3 Tmem184c Tnpo2 Tomm20 Trappc5 Trbv1 Trh Trmt1 Tti2 Txnip Uba52 Ubxn8 Ufsp2 Upf3a Urb2 Usp44 Utp4 Uty
Vps35 Vrtn Wrn Wwc2 Zcwpw1 Zdhhc2 Zfp1
